# CPC010 VCAP 24H-jas07 004-10.0

Organism: Homo sapiens
Source: Enrichr library LINCS L1000 Chem Pert
Set type: genes differentially expressed after treatment with a drug or compound
Resource: https://clue.io/

Up-regulated or higher (16):
ABCF3 ABHD2 ADGRB3 AP3S2 ARHGAP35 ASAP3 ATAD2 CD55 CYP51A1 DAXX NOSIP PLEKHJ1 ZSCAN12 ZSCAN16 ZYX ZZEF1

Down-regulated or lower (32):
AGPAT4, AOX1, BICD2, BMP7, BTF3P11, CAD, CAPG, CCDC30, CTSD, ENDOU, FBP2, FERMT2, FKBP14, GCLC, GYG2, HOXD10, ITCH, JAG2, KCNK5, LHCGR, MAP4K5, MEAK7, NPR1, NPRL3, NRL,
PLPBP, PPFIBP2, PPIA, RELB, SLC25A46, SYT11, TCP11L1
